Gene list: CPC009 VCAP 24H-BRD-K01834163-10.0
Species: Homo sapiens
Database: Enrichr library LINCS L1000 Chem Pert
Set type: genes differentially expressed after treatment with a drug or compound
Resource: https://clue.io/

Up-regulated or higher (112):
AASS, ABCA1, ADARB1, AGXT, AKAP9, AKT1, ALDOB, ALOX5AP, AMT, AMZ2, ANKRD12, APAF1, APEH, APOE, ARHGEF10, ASF1A, ATAD2, ATP5MJ, BABAM2, BMP3, BNC2, C11ORF48, C12orf43, C2CD5, C5,
CACNA1I, CANT1, CAPRIN1, CASKIN2, CD81, CDHR1, CEBPB, CEP97, CHIC2, CHRM5, CHRNG, CIC, CLN3, CRBN, CRY2, DAXX, DDR2, DIAPH1, DICER1, DTL, ECHS1, EP300, ERC2, ERGIC3, ERLIN1,
FOXF1, GPATCH3, GPR65, GPRASP3, IL17RC, IQGAP1, KCND3, KDR, LAX1, LOC100170939, LOXL1, LSM14A, LYRM1, MAP2K3, MARS1, MBNL2, METTL4, MYLK, NOC2L, NPRL2, NPRL3, NQO2, NRF1, OR2W1, OXCT1,
PLSCR2, PLSCR4, PLXDC1, PLXNA1, PODXL, POLD4, POLR3F, PPP1R14B, PTK2B, RASGRF1, RFPL2, RFX1, RGS5, RIMS2, RNASEH2A, RPAP1, RPL18, SIKE1, SLC22A1, SLC29A1, SLC30A10, SLC38A6, SLC38A7, SLC3A2, SNAPC3,
SOD2, SPINK2, SPPL2B, SQLE, SRC, SRPK3, SSTR3, STAT5B, STX1A, SYNGR3, TFDP1, TMEM258

Down-regulated or lower (89):
ACAT2, ACOX1, ACTC1, ADAMTS9, AKR1C1, AKTIP, ALDH3B1, ALG12, ANKHD1, ANPEP, APOOL, ARHGAP19, ARHGAP22, ARIH2, ARL4A, ATN1, ATXN10, AURKA, BCAT1, BCL2, BMAL1, C1D, C6orf62, CDK10, CEP85,
CHMP6, CLINT1, CMPK1, CNOT4, COL4A6, COPB2, CPNE3, CPOX, CPSF7, CTNNA1, DDX3X, DGCR6L, DNAJC24, DOCK9, DPT, DUSP3, DUSP4, DYRK2, EHD1, EIF3G, ELAVL2, ENC1, ERBB2, ETF1, FBXO9,
FXYD5, FXYD7, FZR1, GAL, GNRHR, GRM2, H4C4, HGF, IGFALS, INPP1, ITCH, KCNA2, KDM3B, LRIT1, MAPKAPK2, MTCL1, NHLRC2, NIPSNAP1, PAFAH1B3, PAK4, PLXND1, PSG3, PTPRF, RAB31, RAI14,
RECK, SATB1, SLC25A46, SPTAN1, STC1, TIMCC, TMEM106C, TOR1A, TOX4, TSPAN6, WDR83OS, YRDC, YWHAH-AS1, ZNF10
